Organism: Homo sapiens
Source: Enrichr library LINCS L1000 Chem Pert
Set type: genes differentially expressed after treatment with a drug or compound
Resource: https://clue.io/

Up-regulated or higher (92):
AASS, AGPAT1, AHCYL2, AKAP13, AKIRIN2-AS1, AKR1A1, AKT1, ALMS1, ALPK1, AMDHD2, ANP32A, APEH, APOC4, APOE, ARHGAP28, ARPC2, ASB4, ASMT, ASRGL1, ATP6V0E1, ATP6V1E1, BCR, BRCA2, CA14, CACYBP,
CARMIL1, CASP6, CCDC59, CCL25, CCND1, CD55, CDKN2D, CDV3, CENPN, CENPS, COCH, DBH, DHX9, EPS8, EPS8L1, ERLIN1, ESR1, EXT1, FBXL12, GNL3L, GOLGA2, HSD17B11, HUS1, INF2, ING1,
ITGB1BP1, ITGB3, ITIH3, JPT2, JUN, KRT31, L1CAM, LGI1, MOG, MVB12B, NPAS2, NPBWR2, NR2F6, OR10J1, OXSM, P2RY13, PGGHG, PLCE1, PMP22, PPARG, PRCP, PRKAG2, PRPF18, PRRC2C, PTK2B,
REX1BD, RTN3, SH3BP5, SLC27A3, SNCA, SNHG20, ST3GAL6, TACC2, TCERG1, TRIM13, UBQLN2, UFM1, UTP14A, ZNF148, ZNF821, ZNF83, ZNF862

Down-regulated or lower (55):
GM2A, REEP4, DSN1, RIMS2, C1orf56, RPL18, CRK, IGFBP1, WSB2, ALDH18A1, PMEPA1, PLP1, DTNA, PLXNA1, CPOX, IGHM, AMOT, CRTAP, EML3, SSTR3, EDA2R, PKLR, CDC25A, RREB1, RFPL2,
CTDP1, RGS5, SLC22A1, CD163, PDE4DIP, CPNE6, NPEPL1, ACAA2, SOX11, PLS3, WNT7A, ANK2, HFE, MELK, HNRNPA3, SIKE1, SLC3A2, HAVCR1, RPA1, ADARB1, ATP2B2, AMPH, SOD2, HELLS, CD320,
SPINK2, HSPH1, DYNLL1, DBP, RPL39L

Gene list: CPC006 SW948 6H-dg-041-40.0
